Gene list: Microglia Depletion Alcohol Behavioral GSE132516 1
Species: Mus musculus
Database: Enrichr library RNAseq Automatic GEO Signatures Mouse
Study: GSE132516
Set type: genes differentially expressed between conditions of a GEO RNA-seq study

Up-regulated or higher (250):
1500011B03Rik, Abcg4, Abhd3, Acadm, Ackr1, Actg1, Akr1a1, Akt1, Alyref, Apbb1, Appl2, Araf, Asap2, Atad1, Atg101, Atp5if1, Atp5me, Atp5mj, Atp5mk, Aurkaip1, Bcl6, Bet1, Bhlhe22, Bmal1, Btbd3,
Btg2, Bud31, C4b, Calm2, Cby1, Ccl27a, Cep19, Cfap298, Cfap74, Chchd2, Chordc1, Chp1, Cib2, Cldn10, Cnih2, Cntn4, Cox5a, Cox6b1, Cox7c, Cstb, Ctps1, Cx3cl1, Dhcr24, Dhx38, Dlst,
Dnaja3, Dnajb2, Dusp1, Dusp5, Egr1, Egr4, Elmod1, Emc2, Enc1, Ensa, Fam53a, Fbxl14, Fcor, Fdps, Fggy, Fhl2, Fos, Fosb, Fosl2, Fscn1, Get3, Ggnbp1, Gm10053, Gm10076, Gm10401,
GM28048, Gm7206, Gmpr, Gorab, Got1, Grhl1, Grik1, Grik3, Gtf2f2, H2-D1, H2-K1, Hacd3, Hif1an, Hmgcs1, Hnrnpa2b1, Hps1, Hrh1, Hsbp1, Hspa14, Hspa2, Hspb8, Hspe1, Idh3b, Idi1, Ifi27,
Ift27, Insig1, Itm2c, Junb, Kctd7, Khdrbs3, Kifap3, Klf10, Klhl18, Kpna6, Ldlr, Lemd1, Lonrf2, Lrrc57, Map2k1, Map6, Med10, Mex3c, Mlc1, Mllt11, Mn1, Mospd1, Pfn2, Mphosph6, Mpped1,
Mrpl32, Mrpl41, Mrpl42, Mrpl50, Msmo1, Mt3, Mzt1, Naa10, Naa38, Nap1l4, Nap1l5, Nbas, Ncoa5, Ndufa1, Ndufa3, Ndufaf6, Ndufb3, Ndufb4c, Ndufs5, Nipal3, Nog, Arc, Nop10, Nr4a1, Nr4a2,
Nrn1, Ormdl1, Otub1, Paip2b, Pam16l, Pcdha4, Pdyn, Pebp1, Pef1, Pes1, Pex26, Pgrmc1, Phkb, Phyh, Pknox2, Plk2, Pls3, Pmvk, Prkag2, Psd3, Psma1, Psma5, Ptges2, Ptgs2, Ptpn12,
Ptpn4, Rab15, Rab9, Rabggtb, Rbis, Rbm24, RP23-179K7.3, Rpl22l1, Rpl31-ps8, Rps13-ps2, Rps2-ps10, Rps27rt, Rrp1, Rtl6, Rwdd2a, S100a16, Sac3d1, Scarb2, Scd2, Sdf2l1, Sh2b1, Sh3bp1, Sh3rf3, Sidt1, Slc25a40,
Slc38a1, Slc46a1, Smn1, Snca, Snrpe, Acat2, Spty2d1, Sqle, Srebf2, Srp14, Srp19, Srsf7, Ss18l2, Ssr2, Sstr2, Stip1, Stmn1, Sv2b, Syvn1, Tamalin, Tcea1-ps1, Tceal3, Tdrp, Tex264, Thrsp,
Thy1, Tmed2, Tmem132a, Tmem144, Tmem208, Tmem258, Tnip1, Trim32, Ttr, Tubb3, Txnrd1, Tyw3, Ubxn2b, Uchl1, Usp22, Vcf1, Wwox, Xbp1, Ywhag, Zdhhc2, Zfas1, Zfp180, Zfp536, Zpr1, Zwint

Down-regulated or lower (250):
2310009B15Rik 4930431P19Rik A930033H14Rik Abcg1 Abl1 Adam17 AI314180 Aif1 Akap11 Ammecr1 Ankrd11 Ankrd12 Ankrd13a Anxa3 Apbb1ip Aph1c Aqp11 Arhgap17 Arid4a Arid5b Arl4c Baz2a Bbx BC005561 Bloc1s6
C1qa C1qb C1qc Cadm2 Ccdc66 Ccdc88a Ccl21f Ccr5 Cd33 Cep162 Ces5a Cfh Cln8 Clvs1 Cmah Cmtm6 Col1a2 Cpeb3 Cpsf2 Crip1 Csf1r Cst3 Ctsa Ctsb Ctsd
Ctss Cx3cr1 Cyfip1 Dab2 Daglb Dennd2a Dhrs7b Dlgap2 Dock9 Dus3l Dynlt1c Eef2k Eeig2 Ehd4 Eif5 Elf1 Exph5 Fbxo27 Fcer1g Fcgr3 Fcrl2 Fjx1 Fsbp Fzd3 Galnt1
Gan Gemin5 Gfm2 Glg1 Gm10563 Gm9978 Gnai2 Golm1 Gpc6 Gpr146 Grn Haghl Ppox Hdhd5 Herc6 Hexb Hpgds Hsp90aa1 Ifngr1 Ighm Impdh2-ps Ino80 Irf2bp1 Itga6 Itgam
Itgb5 Jakmip2 Jarid2 Kat2b Kat6a Kcnd2 Kctd12 Kdm5a Sco1 Kmt2e Ksr2 Laptm5 Lars2 Lemd2 Lgmn Lhfpl2 Lpar6 Lpcat2 Lrp10 Lrrc14 Ly86 Lyrm9 Lyz2 Maf Man1a2
Man2b1 Map1b Map3k4 Map4k2 Mctp1 Me3 Med18 Mga Mia3 Mpeg1 Mrps11 Msn mt-Atp6 mt-Co3 Mta3 Nav1 Necap2 Nln Nop2 Nos3 Nova1 Nr1d1 Nsd1 Nucleolin Olfml3
Onecut2 P2ry12 Pabpc1 Pcolce2 Pde7a Pds5b Phex Pias3 Pnisr Polr3k Ppcdc Ppig Ppp1r12a Ppp1r12b Ppp2r5e Ppp3cc Prpf40a Ptdss2 Ptgs1 Ptprb Ptprg Pycard Qtgal Rai1 Ranbp3l
Rasgrp3 Rbak Rbms1 Reep3 Rel Rgs10 Rgs2 Ripor2 Rnase4 Rnaset2b Rnf130 Rpl5 Rps9 Rrm2b Rsbn1 Sall1 Scaf8 Scamp2 Sec24a Selenop Selplg Senp5 Septin6 Serpinb8 Shank1
Shmt1 Siglech Sirt6 Slc40a1 Slc9b2 Slco2b1 Sltm Smc6 Sos1 Spaca6 Sparc Srrm4 Strbp Stxbp5 Tbc1d5 Tcf20 Tet1 Tgfa Tgfbr1 Thbd Timp2 Tm6sf1 Tmcc3 Tmem119 Tmem175
Tmem86a Tnfrsf11a Trappc10 Trem2 Tsc2 Tut4 Twf1 Tyrobp Ubn1 Ucp2 Usp15 Usp48 Uvssa Vma21 Vsir Wnk1 Xpr1 Zdhhc20 Zfhx3 Zfp292 Zfp617 Zfp644 Zfp692 Zfp830 Zfp952
